CKAP2
Homo sapiens, Harmonizome dataset CM4AI KOLF21J CRISPRi Gene Perturbation Atlas

cytoskeleton associated protein 2. This gene encodes a cytoskeleton-associated protein that stabalizes microtubules and plays a role in the regulation of cell division. The encoded protein is itself regulated through phosphorylation at multiple serine and threonine residues. There is a pseudogene of this gene on chromosome 14. Alternative splicing results in multiple transcript variations. [provided by RefSeq, Nov 2013] (NCBI Entrez Gene Database, 26586)

Set type: gene perturbation
Association: gene-gene perturbation associations by differential expression of gene A following perturbation of gene B
Measurement: gene expression by RNA-seq

Increased expression (230):
LRRC15, DDC, CD300LF, GLRB, GPR26, PCDH12, ANXA10, OR5V1, KLK6, TEX12, CA7, PRR18, GJD2, FAM163A, TRIM55, CPNE8-AS1, AGA-DT, CTXND1, GREP1, TTC22, EFCC1, PPBP, TNS4, GMFG, TDRD9,
AADACL3, PCDHGB3, TPSD1, OSGIN1, GLYAT, FBXL8, TNFSF18, OR2B6, BIRC7, SDR9C7, MYBPC1, SPNS2, CRX, MYL3, TSSK1B, NMUR2, EVPL, SLC10A6, NPR3, FXYD3, NFE2, ZAP70, TNIP3, LGALS2, ACVRL1,
DRGX, GMNC, NPIPA2, PRDM13, WNT8B, COQ3, BFSP2, IRX1, LRRD1, SRL, CEACAM8, OR6F1, SLC2A2, PRR20G, RSPH4A, ABCC11, IFIT1B, MYL10, PKD2L1, CES4A, ARMH2, CFAP107, GARIN5B, RTL9, ANKRD40CL,
CCN6, SQOR, GNGT2, TSPAN1, KL, PCDHB12, PCDHA7, HDC, LOC390937, FLG, CYP26C1, P2RY4, KLHL35, IRF7, C3orf80, SOAT2, ZNF683, ABCB11, PCK1, GSC, TBX4, SLC9A3, OLAH, SERTM2, AQP6,
NPPA, PCDHGA4, NGB, CHST5, SEC14L3, SLC40A1, SLC22A24, PLA2G4E, PTPN22, CMTM5, ZNF474, SPRN, SCGB1A1, CCL25, KCNK2, RSAD2, MAMDC4, CRYBB2, GPR12, CDHR5, EFCAB9, F2RL3, TCEA3, CD5L, APOC2,
CNTF, SHOX2, HUS1B, MRGPRE, ZC3H12D, ELANE, ASCL1, HTN3, C10orf105, SMPD1, TMPRSS12, ADRA2A, TEX38, SLC17A3, ADAM29, GCNT3, DNAH8, CEACAM21, NLRP5, CFI, PTPN7, NNMT, OPALIN, AGR3, POTEE,
GPBAR1, WFDC10A, FAIM2, DDX10, SULT1C3, LHX4, REG1A, HLA-DMB, MSLN, CCDC88A, ZNF324, CSF1, CNTN1, EFR3B, EEF2KMT, FAM110A, MRPS11, ABRAXAS2, PLET1, LRRC42, AKAP5, TLR3, ZNF445, SRPK1, GCC1,
TDRD7, NUDT9, ZCCHC2, DNAJA2, SZRD1, DHPS, LSM5, RRH, FAM24B, GNRH1, DEGS2, ATOH7, CCNDBP1, ZNF548, C19orf53, TTC9, ABRA, FGFR4, KLK3, POMP, NMT1, TGIF2, TMEM158, TSPOAP1, CORO2A,
RREB1, LZTS2, CNFN, POGK, GTF2B, MEP1B, AMER1, RNGTT, RNASEK, NAAA, PRKAR1B, RAB28, YWHAG, SMAD3, AIM2, SREBF1, PROS1, DHX15, TRIM33, ENTPD1, FEN1, SH3GLB1, EPHA4, NTAQ1, ACO2,
FBLL1, ARID3A, FLVCR1, SDF2L1, MCAM

Decreased expression (101):
SPMIP9, LAIR1, TNC, DNAJB2, RBPJL, BNC1, HGD, LGALS4, PCDH8, SLC23A3, LINC02268, MUCL3, SLC15A5, ISM2, PCDHB10, ZNF575, TLR2, PPM1F, HSDL1, FAM228A, TNFRSF19, TBX10, TM9SF2, GBX2, CFAP144,
SPAG1, MAP4K2, PRDM15, TNFSF9, FEZ1, CKAP2, NUDT4, BEST1, SLC16A8, CENPT, SKA3, BEST2, CBX4, ABCB5, FOSL1, RHPN2, VPS37D, LRAT, ZNF141, TCP1, EBP, CMTR1, EXOC6B, FBXL5, CTSZ,
PAPLN, FBXO31, ZNF732, TMEM139, SYCP3, RAD1, TWF2, H2AC8, OLFM3, IRF9, PLPP3, GOLGA4, LINGO2, NAGLU, HAPLN2, ZFAND6, SLC7A14, GPRASP1, GJD3, LGALS7B, MEI1, PSME2, IRAK1, FLOT2, PUSL1,
DEF6, RPP14, COG3, B3GNT4, GTF2I, NEB, SLC6A11, BLOC1S6, PNMT, MZF1, SLC24A1, RPS24, PDIK1L, GPATCH1, TMEM25, GEM, SLC22A4, CMTM6, HK2, HIBADH, EDA2R, FERMT1, LTAP1, SPATS2, RHOV,
CCDC12
